# CPC006 MCF7 6H-phorbol-12-myristate-13-acetate (pma)-10.0

Organism: Homo sapiens
Source: Enrichr library LINCS L1000 Chem Pert
Set type: genes differentially expressed after treatment with a drug or compound
Resource: https://clue.io/

Up-regulated or higher (233):
ABCA5, ABCA6, ABCC5, ACSBG1, ACSF2, ACTG1, ADCYAP1, ADH5, ADRA2A, AGO2, AHNAK, AIMP2, AK2, AKR1B1, AKR1C3, AMACR, AMDHD2, ANXA11, AP2S1, APEH, APMAP, APOE, APOO, APOOL, APPBP2,
AQP1, AQP7, ARHGAP19, ARHGAP28, ARHGAP35, ARHGEF3, ARID4A, ARID5B, ARL6IP1, ASAH1, ASIC2, ASRGL1, ATG10, ATP11A, ATP1A1, ATP2B1, ATP2B3, ATP2C1, ATP5F1D, ATP6V1C1, ATRAID, ATXN10, ATXN2L, AURKA, AZIN1,
B4GALT4, BAHCC1, BCKDK, BCL10, BCL11B, BCLAF1, BCR, BHLHE40, BLK, BLVRB, BMP7, BNIP3, BRD4, BRS3, BTF3P11, BTN3A2, BUB1, C5, C6orf15, CA4, CACNA1D, CACNG4, CACNG5, CALM1, CARMIL1,
CAV2, CBX3, CCDC106, CCDC22, CCND1, CCR9, CD244, CD47, CDC14B, CDC20, CDC40, CDC42EP4, CDH10, CDHR1, CDK12, CDK13, CEBPD, CELF2, CENPS, CEP72, CEP76, CEP85, CERS4, CFH, CHD4,
CHMP1B, CHN2, CHP2, CLDN7, CLEC4M, CLN8, CLPB, CNOT1, CNPPD1, CNPY2, COL1A1, COL4A3, COLGALT2, COMMD8, CPD, CPNE6, CRTC3, CRY2, CTNNAL1, CYLD, DAZAP2, DBH, DDIT4, DDX28, DGKG,
DHRS7, DKK3, DLEC1, DNAI2, DNAJB4, DPM2, DPYSL3, EBLN2, EDEM3, EDN1, EIF1B, EIF4E, EIF4E2, EIF5B, EIF6, ELAVL1, EN1, ENPP1, EPB41L3, EPHA2, ERAP1, ERLIN1, ESR1, F11R, FAIM,
FAM149B1, FAM153A, FBXL12, FBXO9, FDFT1, FGF5, FOSL1, FOXC2, FOXF1, FZD3, G3BP1, GABRB3, GAPDH, GBX2, GINS4, GMCL1, GNL3L, GNL3LP1, GPR137, GRN, GSTZ1, GTF2H2B, GTF3C2, HDAC6, HEBP1,
HEMK1, HERC6, HERPUD1, HFE, HGF, HLF, HLTF, HNF4G, HNRNPAB, HNRNPH2, HOXA1, HSPB1, IGSF9B, IQGAP1, ITPR1, IVNS1ABP, JPT2, KANSL2, KAZN, KCNJ3, KIF2C, LOX, MRPL11, MVB12B, NABP1,
NALF1, NOP14-AS1, NUP62, PAX4, PCGF2, PGRMC1, PLCE1, PMM2, PNMA2, PPIL2, PRKAG2, PRPF18, PSIP1, PSMB8, PSRC1, PTK2B, RAC2, RBM6, REEP5, SH3BP5, SMNDC1, SORBS3, SYK, SYNGR3, TGFB3,
TP53, TRAPPC3, UBE2C, UBQLN2, UTP14A, VGLL4, XBP1, ZNF768

Down-regulated or lower (67):
- TAF6 (TATA-box binding protein associated factor 6)
- NT5DC2 (5'-nucleotidase domain containing 2)
- PTPN13 (protein tyrosine phosphatase non-receptor type 13)
- COL4A3 (collagen type IV alpha 3 chain)
- CYP1A1 (cytochrome P450 family 1 subfamily A member 1)
- CTTN (cortactin)
- RETREG2 (reticulophagy regulator family member 2)
- CDK16 (cyclin dependent kinase 16)
- AFF1 (ALF transcription elongation factor 1)
- ATIC (5-aminoimidazole-4-carboxamide ribonucleotide formyltransferase/IMP cyclohydrolase)
- TMEM97 (transmembrane protein 97)
- GPR37L1 (G protein-coupled receptor 37 like 1)
- GNAS (GNAS complex locus)
- TADA3 (transcriptional adaptor 3)
- IFNGR1 (interferon gamma receptor 1)
- ILRUN (inflammation and lipid regulator with UBA-like and NBR1-like domains)
- TBC1D31 (TBC1 domain family member 31)
- GABBR2 (gamma-aminobutyric acid type B receptor subunit 2)
- HYOU1 (hypoxia up-regulated 1)
- GABPB1-IT1 (GABPB1 intronic transcript)
- ERG28 (ergosterol biosynthesis 28 homolog)
- BABAM2 (BRISC and BRCA1 A complex member 2)
- CD79A (CD79a molecule)
- AOAH (acyloxyacyl hydrolase)
- GFPT1 (glutamine--fructose-6-phosphate transaminase 1)
- BEX4 (brain expressed X-linked 4)
- FZD9 (frizzled class receptor 9)
- ACTL7A (actin like 7A)
- PRSS23 (serine protease 23)
- BTN3A1 (butyrophilin subfamily 3 member A1)
- ATP2A3 (ATPase sarcoplasmic/endoplasmic reticulum Ca2+ transporting 3)
- TFDP1 (transcription factor Dp-1)
- DGCR8 (DGCR8 microprocessor complex subunit)
- DPF2 (double PHD fingers 2)
- ICAM3 (intercellular adhesion molecule 3)
- ARIH2 (ariadne RBR E3 ubiquitin protein ligase 2)
- OPLAH (5-oxoprolinase, ATP-hydrolysing)
- PPID (peptidylprolyl isomerase D)
- ARTN (artemin)
- ALDH6A1 (aldehyde dehydrogenase 6 family member A1)
- DDX27 (DEAD-box helicase 27)
- EHD2 (EH domain containing 2)
- TIMM10B (translocase of inner mitochondrial membrane 10B)
- DDB2 (damage specific DNA binding protein 2)
- EBP (EBP cholestenol delta-isomerase)
- CD74 (CD74 molecule)
- TRIM13 (tripartite motif containing 13)
- ASGR1 (asialoglycoprotein receptor 1)
- CDH2 (cadherin 2)
- CCL22 (C-C motif chemokine ligand 22)
- ATP8B2 (ATPase phospholipid transporting 8B2)
- USP29 (ubiquitin specific peptidase 29)
- DGCR6L (DiGeorge syndrome critical region gene 6 like)
- COPB2 (coat protein complex I subunit beta 2)
- ADK (adenosine kinase)
- DOCK9 (dedicator of cytokinesis 9)
- RPN1 (ribophorin I)
- CSNK1A1 (casein kinase 1 alpha 1)
- NR1H2 (nuclear receptor subfamily 1 group H member 2)
- AGPAT2 (1-acylglycerol-3-phosphate O-acyltransferase 2)
- FBRS (fibrosin)
- JMJD7 (jumonji domain containing 7)
- WASHC4 (WASH complex subunit 4)
- GALNT10 (polypeptide N-acetylgalactosaminyltransferase 10)
- HFE (homeostatic iron regulator)
- HNRNPC (heterogeneous nuclear ribonucleoprotein C)
- TAPBPL (TAP binding protein like)
